Cd53 OE mouse GSE46600 sample 250
Mus musculus, Enrichr library Gene Perturbations from GEO

Study: GSE46600
Set type: genes differentially expressed after knockdown, knockout, mutation or overexpression of the named gene
Resource: http://www.ncbi.nlm.nih.gov/geo/

Up-regulated or higher (169):
2700079J08Rik, Il7r, Tmem50a, Rpl14, H2-T23, Gm10269, Rpl37rt, Tmsb10, H2-T22, Naca, AI467606, Arhgdib, Tmem14c, Rplp0, Iglc3, Ccnd2, H2-K1, Ms4a6b, Rps5, Ptprc, H2-Q7, Pfdn5, Rpl39, Rps27rt, Plac8,
Calm1, Rpl38, AW112010, Rps26, 1200015M12Rik, Trim30a, Eef1a1, B2m, LOC100044627, Ptprcap, Rpl6, Sell, Rpl9, Rpl8, Kbtbd11, Rap1b, Rps24, Lef1, Cbfb, Rpl7, Saraf, Pdk1, Ifit1bl1, Gm7536, Wdr82,
Tpt1, Ms4a4b, Rps19, Skp1, Rps27a, S100a11, Rpl10, Cd52, Rpl32, Rplp2, Btg1, Tcra, Rps29, Cd3d, Ndfip1, P2ry10, Gimap8, Gpr18, Rpl34, Rps9, Gimap6, Rack1, Selenop, A130040M12Rik, LOC630855,
Rps25, Rps6-ps4, Rpl7a, Capza2, Cd74, Cyba, Trav9d-3, Atp1b3, Rps16-ps2, Gm10335, Ctss, Rpl23, Limd2, Calm2, Rps21, Pdcd4, Qdpr, Eef1b2, Dapl1, Rps23, Rps15a, Rps8, Cytip, Rpl17, Lcp1,
Ly6c1, Srgn, Myh9, Rpl11, Rpl14-ps1, Stk17b, Ifi47, Tcf7, Atp5mj, Gimap3, Uba52, Ptpn18, Rpl17-ps10, Fau, Mndal, Heca, Lbr, Shisa5, Rpl36a, Gm5805, Il2rg, Rpl31-ps17, Rpl37a, Rps2, Rpl12,
Rps7, Itm2b, Gmfg, Gm10268, Rps14, Rplp1, Nme2, Atp6v1d, Rpl35a, Tgtp1, Rpl24, Uqcrh, Pfn1, Actr2, Gm8225, LOC100505062, Cox7a2l, Efhd2, Slfn2, LOC381765, Rpl22l1, Ifi27l2a, Pde3b, LOC100048552, E430024C06RIK,
Rpl19, Paip2, Itm2a, Polr2k, Cd2, Cd3g, Rpl3, Hcst, Ifi209, Cd53, Rpl26, Usp39, Rps15, LOC665506, Tmsb4x, Rpl23a, Iglc2, Gimap4, Rpl31-ps12

Down-regulated or lower (431):
Lsm4, Rrm2, Mdh2, Ywhaq, Gapdh, Sfr1, Ube2v1, Cs, Eif3g, P4hb, Fus, Snord47, Emilin2, Hsp90b1, Gfi1b, Kars1, Tubb5, Alad, Rpl36, Snx3, Rexo2, H2ax, Rnps1, Mrfap1, Rrm1,
Snrpa1, Fam117a, Mogs, Hnrnpa1, Iars1, Atp5pd, Rps17, Ssna1, Lyar, Cox5b, Nop56, Fbl, Sap18b, Cetn3, Tkt, Kel, Cdk4, Psmc5, Zfp36, Apeh, Erh, Mpo, Paics, Usp1, Hba-a2,
Cct5, Psmd12, Snrpg, Srsf4, Hsp90aa1, Pacsin2, Cycs, Supt16, Atp5f1d, Mrpl12, Tceal9, Atp5me, Vcp, Gm19816, Ndufv1, Aqp1, Tal1, Gpx1, Mcm5, Tnfaip3, Gstp1, Srsf2, Stard10, Impdh2, Pdap1,
Pebp1, Metap2, Gm5643, Glrx5, Cldn13, Mrpl18, Snhg8, Ddx5, Hmgn1, Psmc2, Rsl1d1, Tpi1, Ddx3x, Gm12481, Actn4, Tomm40, Slfnlnc, Nme1, Psma5, Slc38a5, Hnrnpa3, Rbm39, Rfc4, Hspa8, 9530029O12Rik,
Calr, Aifm1, Snhg1, Xlr4c, Cd24a, Hemgn, Mt2, Ybx3, Hmgn2-ps1, Psmd6, Hnrnpd, Dynll1, Set, Ca1, Gars1, Hk1, Cct3, Bsg, Cap1, Mcm4, Cks2, Pa2g4, Sumo2, Cdt1, Hsp90ab1,
Ranbp1, Atp5f1b, Anp32b, Cox17, Ndufs1, Dgka, Hebp1, Dut, Hmgn5, Gm3150, Taldo1, Prdx2, Timm17a, Ppib, Mcm3, Scand1, Arhgdia, Cdk2ap1, Eif3d, Clta, Fen1, Hint1, Nono, Prelid1, Oat,
Ankrd13a, Nucleolin, Rrs1, M6pr, Urod, Ppp1ca, Eno1b, Igh-VJ558, Msh6, Cop1, Gm6402, Hspd1, Amd1, Atp5f1c, Tipin, Stip1, Abcg2, Slc29a1, Cox6b2, Ruvbl2, Chchd10, Dek, Ywhae, Tomm6, Gm16374,
Magoh, Srrm2, Akr1a1, Snrpb, GM19420, Phb2, Rnf26, Syce2, Oaz1, Mthfd1, Blvrb, C1qbp, Gm9790, Park7, Syngr2, Psmc4, Cct7, Anp32e, LOC100047604, Ndufb5, Snrnp40, C1qtnf12, Eif3c, S100a8, Abcb4,
Mybbp1a, Ppp1cc, 5830469G19Rik, Dpy30, Snrpd1, Gmnn, Cacybp, Vdac3, Psmc3, Aco2, Gnl3, Hnrnpll, H2az1, Tk1, Pbdc1, Gnb2, Hnrnph1, Hspe1, Gm12191, Psma6, Eif5a, Hnrnpab, Lgals3, Jun, Ermap,
Gstm5, Ddx39a, Mki67, Ubc, Anapc5, Stmn1, Atp5f1a, Banf1, Dazap1, Igkv8-30, Lmo2, Eif3j1, Junb, Ddb1, Ppid, Ahsp, Hdgf, Slbp, Eif4b, Nptn, Ldha, Rbmxl1, Tma7, Ndufa5, Pabpc4,
Npm1, Nhp2, Hnrnpm, Sf3b4, 5830453J16Rik, Taf9-ps, Gm6788, Nfkbia, Cdk1, Psmd14, Nars1, Tfdp1, Eif2s1, Cox5a, Ezh2, Ncapg2, Acsl5, Hbb-b1, Vdac2, Ppm1g, Mt1, Trim28, Macroh2a1, Ifitm2, BC094435,
Lrrc59, Ciao2a, Hspa5, Rpa1, Nsun2, Top2a, Txn1, Eif4h, Fh1, Ctbp1, Nedd8, Ddx39b, Srm, Carnmt1, GM3601, Sirt7, Nedd4, Morf4l2, Rhag, Ctse, Lig1, Ifitm1, Ddx1, Rab5c, Swi5,
Birc5, Tcp1, Ccnb1, Atp5pf, Bag1, Vim, Hdac1, Cct8, Oaz1-ps, Ybx1, Asns, Pdcd5, Ssrp1, Cdc6, Slc25a5, Lgals9, Arpc4, Fth1, Taf9, Ube2c, Dynlt1a, Ahcy, Prpf19, Cdca8, Gata1,
Hmga1b, Ndufa1, Prmt1, Mtm1, Mcm6, Snrpd2, Eif3a, Dusp1, Pabpn1, Uba2, Xpnpep1, Sgk1, Zfpm1, Nudc, Sfxn1, Polr2l, Mthfd1l, Eif3i, Hax1, Rps27l, Prtn3, Ccnb1ip1, Ftl1, Klf1, Ap3s1,
Snrpa, Rab5if, Srsf7, Ppp1r15a, Hnrnpa2b1, Snu13, GM6453, Rhd, Mcm2, Zfas1, Tomm5, Srsf6, Cdc20, Kpna2, Csnk2b, Tmem147, Cct6a, Mars1, Snx17, Eif4a1, 1110038B12Rik, Cct2, Hsph1, Gm8203, Rpl28,
Cox4i1, Prdx6, Odc1, Mknk2, Atp5pb, Atp6v0c, Ccnb2, Serf2, Eif1, Dnajc8, Hnrnpf, Rrp1, Hmgb3, Fos, Ran, Vdac1, Nutf2, Uqcrc1, Ubac1, Gng10, Ftl2-ps, Ccna2, Cyc1, Ndufv2, Hmbs,
Prim1, Gpx4, Pnn, Pcna, Ces2g, Pcbp1, Phf10, Tagln2, Gtf2a2, Uqcr11, Ca2, Psmb7, Hnrnpu, Erdr1x, Rars1, Eif3b, Cks1b, Actb, Ifrd2, Wdr46, Ndufb10, Mcm7, Rbbp7, Prpf8, BC023969,
Igkv6-23, Hacd1, Ndufb9, Mad2l1, Cpox, Fech
